# LJP007 MCF7 24H-PD-0325901-3.33

Organism: Homo sapiens
Source: Enrichr library LINCS L1000 Chem Pert
Set type: genes differentially expressed after treatment with a drug or compound
Resource: https://clue.io/

Up-regulated or higher (40):
AIM2 ATP6V0E2 BTG1 CAPG CAPN1 CD9 CDK2AP1 CLU DNAJB2 ELF5 EPHA3 EVL GDF15 GPER1 GSN GSTA4 H1-2 H2BC21 H2BC5 H2BC7 HEBP1 HMG20B HPGD IGFBP3 IGHM
KRT13 LY6D MMP7 NUPR1 OSR2 PLPP3 PRAME RASA4 S100A4 SCARB1 SLC39A6 SPINK2 TOX3 TSC22D1 TXNIP

Down-regulated or lower (46):
IPO13, SPARC, PLOD2, RAPGEF5, UGP2, IFITM1, SLC16A1, NR1H2, SCG5, GJA1, EGR3, HNRNPD, FN1, SCCPDH, F2RL1, ANXA1, THBS2, SOX9, MARCKS, CRABP1, LXN, KDM3A, TNFAIP6, MPO, DKK3,
ARL4C, EIF5, SRSF7, GAS7, COL11A1, RIN2, GATM, C6orf62, TCFL5, PSENEN, LPAR6, CHIC2, HAL, CD36, COL10A1, DMTF1, TES, LPAR1, XIST, ANXA3, G0S2
